Gene set: BD-18-XC74_1uM
Species: Homo sapiens
Database: Harmonizome dataset NIBR DRUG-seq U2OS MoA Box Gene Expression Profiles
Description: Dose=1uM, Nitrendipine, L-Type Calcium Channel Blockers targeting CACNA1C, CACNA1S (Novartis, 4507)
Link: https://pubchem.ncbi.nlm.nih.gov/compound/4507
Set type: drug perturbation
Association: gene-drug perturbation associations by differential expression of gene following drug perturbation
Measurement: gene expression by RNA-seq

Increased expression (3):
- RPS9 (ribosomal protein S9)
- COX7C (cytochrome c oxidase subunit 7C)
- KDM5B (lysine demethylase 5B)

Decreased expression (5):
PHF14 CCN3 POLR1A CDIPT C6orf120
